Set: atropine methonitrate-6495
Species: Homo sapiens
Database: Enrichr library Old CMAP
Set type: genes differentially expressed after treatment with a drug or compound
Resource: http://www.broadinstitute.org/cmap/

Up-regulated or higher (100):
- SEPTIN4
- A2M (alpha-2-macroglobulin)
- ABCD1 (ATP binding cassette subfamily D member 1)
- ADAM22 (ADAM metallopeptidase domain 22)
- ADAMTSL4 (ADAMTS like 4)
- AK1 (adenylate kinase 1)
- AK2 (adenylate kinase 2)
- AMPH (amphiphysin)
- ARTN (artemin)
- BCKDHB (branched chain keto acid dehydrogenase E1 subunit beta)
- BTF3P11 (basic transcription factor 3 pseudogene 11)
- BUB1 (BUB1 mitotic checkpoint serine/threonine kinase)
- CABP2 (calcium binding protein 2)
- CAMK2B (calcium/calmodulin dependent protein kinase II beta)
- CARTPT (CART prepropeptide)
- CD33 (CD33 molecule)
- CDADC1 (cytidine and dCMP deaminase domain containing 1)
- CDC42EP1 (CDC42 effector protein 1)
- CEACAM3 (CEA cell adhesion molecule 3)
- CEACAM5 (CEA cell adhesion molecule 5)
- COL8A2 (collagen type VIII alpha 2 chain)
- CPQ (carboxypeptidase Q)
- CRLF2 (cytokine receptor like factor 2)
- CSHL1 (chorionic somatomammotropin hormone like 1)
- CSPG4 (chondroitin sulfate proteoglycan 4)
- DCN (decorin)
- DCT (dopachrome tautomerase)
- DCX (doublecortin)
- DHRS12 (dehydrogenase/reductase 12)
- DOCK9 (dedicator of cytokinesis 9)
- EHD1 (EH domain containing 1)
- EHD2 (EH domain containing 2)
- EPHA5 (EPH receptor A5)
- FBLN1 (fibulin 1)
- FBXO40 (F-box protein 40)
- GLUL (glutamate-ammonia ligase)
- H3C7 (H3 clustered histone 7)
- HP1BP3 (heterochromatin protein 1 binding protein 3)
- IL11 (interleukin 11)
- IL18BP (interleukin 18 binding protein)
- IL1R1 (interleukin 1 receptor type 1)
- INCENP (inner centromere protein)
- INHBC (inhibin subunit beta C)
- ITGA4 (integrin subunit alpha 4)
- KCTD17 (potassium channel tetramerization domain containing 17)
- KMT5A (lysine methyltransferase 5A)
- KRT15 (keratin 15)
- LAMB4 (laminin subunit beta 4)
- LSS (lanosterol synthase)
- MAX (MYC associated transcriptional regulator X)
- MBD1 (methyl-CpG binding domain protein 1)
- MDM4 (MDM4 regulator of p53)
- MEAK7 (MTOR associated protein MEAK7)
- MS4A6A (membrane spanning 4-domains A6A)
- MYO7A (myosin VIIA)
- NABP1 (nucleic acid binding protein 1)
- NIBAN1 (niban apoptosis regulator 1)
- NLGN4X (neuroligin 4 X-linked)
- NRP2 (neuropilin 2)
- NUDT11 (nudix hydrolase 11)
- OPA3 (outer mitochondrial membrane lipid metabolism regulator OPA3)
- PALM (paralemmin)
- PIGR (polymeric immunoglobulin receptor)
- PLIN2 (perilipin 2)
- PPP5C (protein phosphatase 5 catalytic subunit)
- PRKG2 (protein kinase cGMP-dependent 2)
- PTPN11 (protein tyrosine phosphatase non-receptor type 11)
- RASSF2 (Ras association domain family member 2)
- RBMS2 (RNA binding motif single stranded interacting protein 2)
- RELB (RELB proto-oncogene, NF-kB subunit)
- RIN3 (Ras and Rab interactor 3)
- SCN11A (sodium voltage-gated channel alpha subunit 11)
- SIGLEC8 (sialic acid binding Ig like lectin 8)
- SIPA1L3 (signal induced proliferation associated 1 like 3)
- SIX1 (SIX homeobox 1)
- SLC12A4 (solute carrier family 12 member 4)
- SLC24A2 (solute carrier family 24 member 2)
- SLC24A3 (solute carrier family 24 member 3)
- SNTB1 (syntrophin beta 1)
- SP2 (Sp2 transcription factor)
- SRSF1 (serine and arginine rich splicing factor 1)
- SSX3 (SSX family member 3)
- STX7 (syntaxin 7)
- TCL6 (T cell leukemia/lymphoma 6)
- TESC (tescalcin)
- TLR4 (toll like receptor 4)
- TM4SF1 (transmembrane 4 L six family member 1)
- TRIM2 (tripartite motif containing 2)
- UGT8 (UDP glycosyltransferase 8)
- USH1C (USH1 protein network component harmonin)
- USP46 (ubiquitin specific peptidase 46)
- UTRN (utrophin)
- VAMP2 (vesicle associated membrane protein 2)
- WDR59 (WD repeat domain 59)
- XDH (xanthine dehydrogenase)
- XRCC4 (X-ray repair cross complementing 4)
- ZER1 (zyg-11 related cell cycle regulator)
- ZMIZ2 (zinc finger MIZ-type containing 2)
- ZNF318 (zinc finger protein 318)
- ZRSR2P1 (ZRSR2 pseudogene 1)

Down-regulated or lower (100):
- MRPS18C (mitochondrial ribosomal protein S18C)
- ADM (adrenomedullin)
- GAR1 (GAR1 ribonucleoprotein)
- ZNF747 (zinc finger protein 747)
- ZNF16 (zinc finger protein 16)
- ZNF768 (zinc finger protein 768)
- CYP26A1 (cytochrome P450 family 26 subfamily A member 1)
- KRT8P12 (keratin 8 pseudogene 12)
- STX1A (syntaxin 1A)
- CLCN5 (Cl-/H+ antiporter 5)
- WNT10B (Wnt family member 10B)
- CHAC1 (ChaC glutathione specific gamma-glutamylcyclotransferase 1)
- ZNF165 (zinc finger protein 165)
- ZNF804A (zinc finger protein 804A)
- VPS50 (VPS50 subunit of EARP/GARPII complex)
- PIM2 (Pim-2 proto-oncogene, serine/threonine kinase)
- SDC3 (syndecan 3)
- ASPSCR1 (ASPSCR1 tether for SLC2A4, UBX domain containing)
- TPST1 (tyrosylprotein sulfotransferase 1)
- RNF126P1 (ring finger protein 126 pseudogene 1)
- ANKZF1 (ankyrin repeat and zinc finger peptidyl tRNA hydrolase 1)
- BCAS1 (brain enriched myelin associated protein 1)
- CCDC69 (coiled-coil domain containing 69)
- LAMB3 (laminin subunit beta 3)
- RHOBTB1 (Rho related BTB domain containing 1)
- RNF31 (ring finger protein 31)
- TCTN1 (tectonic family member 1)
- LRRC61 (leucine rich repeat containing 61)
- NDST2 (N-deacetylase and N-sulfotransferase 2)
- METTL16 (methyltransferase 16, RNA N6-adenosine)
- TMEM120B (transmembrane protein 120B)
- CDH10 (cadherin 10)
- SLC26A2 (solute carrier family 26 member 2)
- CEBPA (CCAAT enhancer binding protein alpha)
- FAM120C (family with sequence similarity 120 member C)
- ZNF668 (zinc finger protein 668)
- SPINK5 (serine peptidase inhibitor Kazal type 5)
- HPSE (heparanase)
- KREMEN2 (kringle containing transmembrane protein 2)
- SCMH1 (Scm polycomb group protein homolog 1)
- ECHDC2 (enoyl-CoA hydratase domain containing 2)
- HS3ST3A1 (heparan sulfate-glucosamine 3-sulfotransferase 3A1)
- ALOX12P2 (arachidonate 12-lipoxygenase pseudogene 2)
- ZSWIM1 (zinc finger SWIM-type containing 1)
- GTPBP3 (GTP binding protein 3, mitochondrial)
- BIRC7 (baculoviral IAP repeat containing 7)
- COBL (cordon-bleu WH2 repeat protein)
- HERC6 (HECT and RLD domain containing E3 ubiquitin protein ligase family member 6)
- H4C1 (H4 clustered histone 1)
- SLC46A3 (solute carrier family 46 member 3)
- RNF122 (ring finger protein 122)
- SLC25A21 (solute carrier family 25 member 21)
- TCHH (trichohyalin)
- NFE2L3 (NFE2 like bZIP transcription factor 3)
- GTF2A1 (general transcription factor IIA subunit 1)
- LOC202181
- PDE6B (phosphodiesterase 6B)
- POLR1HASP (POLR1H antisense, pseudogene)
- BCL11B (BCL11 transcription factor B)
- MORC3 (MORC family CW-type zinc finger 3)
- SULT2B1 (sulfotransferase family 2B member 1)
- TRAPPC2 (trafficking protein particle complex subunit 2)
- MMP2 (matrix metallopeptidase 2)
- LRP5 (LDL receptor related protein 5)
- PRODH (proline dehydrogenase 1)
- CLEC16A (C-type lectin domain containing 16A)
- NECAP2 (NECAP endocytosis associated 2)
- TSPAN2 (tetraspanin 2)
- TRIM5 (tripartite motif containing 5)
- ACADSB (acyl-CoA dehydrogenase short/branched chain)
- SIRT2 (sirtuin 2)
- CLDN4 (claudin 4)
- HIVEP3 (HIVEP zinc finger 3)
- THBS3 (thrombospondin 3)
- CHST8 (carbohydrate sulfotransferase 8)
- ITGA3 (integrin subunit alpha 3)
- DOC2A (double C2 domain alpha)
- TIMM50 (translocase of inner mitochondrial membrane 50)
- HOXA4 (homeobox A4)
- URGCP (upregulator of cell proliferation)
- GUCY1B2 (guanylate cyclase 1 soluble subunit beta 2 (pseudogene))
- EDAR (ectodysplasin A receptor)
- ANKRD36 (ankyrin repeat domain 36)
- GTF3C5 (general transcription factor IIIC subunit 5)
- PCK1 (phosphoenolpyruvate carboxykinase 1)
- ATP8B2 (ATPase phospholipid transporting 8B2)
- PARD6A (par-6 family cell polarity regulator alpha)
- CAMTA2 (calmodulin binding transcription activator 2)
- LENEP (lens epithelial protein)
- CD83 (CD83 molecule)
- NOL12 (nucleolar protein 12)
- DNAL4 (dynein axonemal light chain 4)
- MACF1 (microtubule actin crosslinking factor 1)
- ZBED1 (zinc finger BED-type containing 1)
- FAM131A (family with sequence similarity 131 member A)
- RIGI (RNA sensor RIG-I)
- TNKS2 (tankyrase 2)
- APOBEC3B (apolipoprotein B mRNA editing enzyme catalytic subunit 3B)
- TLR5 (toll like receptor 5)
- ENTPD7 (ectonucleoside triphosphate diphosphohydrolase 7)
